MGS92 Human nemaline myopathy non typing v typing PMID 15056467
Homo sapiens, Enrichr library SysMyo Muscle Gene Sets

Study: PMID:15056467
Set type: genes differentially expressed in disease samples or models against controls
Resource: http://sys-myo.rhcloud.com/

Down-regulated or lower (76):
ABI2 AC004383.4 ACTR2 AGO2 AGPAT5 ANKRD10 APPL1 ARF4 ARGLU1 CD93 CDKN1A COL4A1 COL4A2 COL6A3 COX15 CTNNA1 CYP2A13 DAB2 FBN1 FBXL12 FNDC3B GUSBP11 ILF3 IRF2BP2 KAT6A
KLF5 LAMA2 LGMN LMO7 LUC7L3 MALAT1 MARF1 MIB1 MTPAP MYL11 NACA NCK2 NIBAN1 NREP NUCKS1 P3H1 PABPC1 PICALM PNISR PPP1R3DPPAP2B PRKAR1A RP11-110H1.2 RPL15 RPL17 RPL22L1
RPL4 RPS18 RPS3A RPS6 RSRC2 SCARB2 SCN3B SDE2 SEC31A SEPTIN11 SERBP1 SERPINE2 SIPA1L2 SLTM SNHG1 SNORD22 SPRY1 TBL1XR1 TMBIM6 TNNI2 TNNT3 TSPAN5 TTYH3 TUBA1B UBE2I
VGLL3
